Organism: Homo sapiens
Source: Harmonizome dataset NIBR DRUG-seq U2OS MoA Box Gene Expression Profiles
Set type: drug perturbation
Association: gene-drug perturbation associations by differential expression of gene following drug perturbation
Measurement: gene expression by RNA-seq

Decreased expression (1):
RPS12

Gene set: AA-56-AB37_1uM
Dose=1uM, Pfi-3, SMARCA2 gene inhibitor; hPB1;Protein Polybromo-1 (PBRM1;SMARCA2/4; BAF180) Inhibitors targeting SMARCA2, SMARCA4, PBRM1 (Novartis, 78243717)
Link: https://pubchem.ncbi.nlm.nih.gov/compound/78243717
